Organism: Homo sapiens
Source: Harmonizome dataset Tahoe Therapeutics Tahoe 100M Perturbation Atlas
Set type: drug perturbation
Association: gene-drug perturbation associations by differential expression of gene following drug perturbation
Measurement: gene expression by RNA-seq

Increased expression (100):
- FAT1 (FAT atypical cadherin 1)
- EPS8 (EGFR pathway substrate 8, signaling adaptor)
- LMO7 (LIM domain 7)
- ARIH1 (ariadne RBR E3 ubiquitin protein ligase 1)
- EXT1 (exostosin glycosyltransferase 1)
- MDM2 (MDM2 proto-oncogene)
- AKAP13 (A-kinase anchoring protein 13)
- SLCO1B3 (solute carrier organic anion transporter family member 1B3)
- PPP3CA (protein phosphatase 3 catalytic subunit alpha)
- MYO1E (myosin IE)
- HNRNPA1 (heterogeneous nuclear ribonucleoprotein A1)
- EEF2 (eukaryotic translation elongation factor 2)
- TBC1D8 (TBC1 domain family member 8)
- GFPT1 (glutamine--fructose-6-phosphate transaminase 1)
- MYOF (myoferlin)
- DSCAM (DS cell adhesion molecule)
- SLC12A2 (solute carrier family 12 member 2)
- OXSR1 (oxidative stress responsive kinase 1)
- SND1 (staphylococcal nuclease and tudor domain containing 1)
- ATP2B1 (ATPase plasma membrane Ca2+ transporting 1)
- INTS6 (integrator complex subunit 6)
- PTPRK (protein tyrosine phosphatase receptor type K)
- PDLIM5 (PDZ and LIM domain 5)
- SPTBN1 (spectrin beta, non-erythrocytic 1)
- ASPH (aspartate beta-hydroxylase)
- SEC31A (SEC31 homolog A, COPII component)
- TNFRSF21 (TNF receptor superfamily member 21)
- SLCO1B3-SLCO1B7 (SLCO1B3-SLCO1B7 readthrough)
- CEMIP (cell migration inducing hyaluronidase 1)
- PPFIBP1 (PPFIB scaffold protein 1)
- TRIM2 (tripartite motif containing 2)
- TNRC18 (trinucleotide repeat containing 18)
- ITGA6 (integrin subunit alpha 6)
- NPM1 (nucleophosmin 1)
- CDH17 (cadherin 17)
- GCNT3 (glucosaminyl (N-acetyl) transferase 3, mucin type)
- MYO6 (myosin VI)
- COPA (coat protein complex I subunit alpha)
- PKP2 (plakophilin 2)
- MON2 (MON2 regulator of endosome-to-Golgi trafficking)
- DUSP4 (dual specificity phosphatase 4)
- SHROOM3 (shroom family member 3)
- PHLPP1 (PH domain and leucine rich repeat protein phosphatase 1)
- GARS1 (glycyl-tRNA synthetase 1)
- NEDD4L (NEDD4 like E3 ubiquitin protein ligase)
- TTC3 (tetratricopeptide repeat domain 3)
- DHX15 (DEAH-box helicase 15)
- KDM4C (lysine demethylase 4C)
- AKAP9 (A-kinase anchoring protein 9)
- ITPRID2 (ITPR interacting domain containing 2)
- SRRM2 (serine/arginine repetitive matrix 2)
- GOLGB1 (golgin B1)
- PRELID2 (PRELI domain containing 2)
- MYH9 (myosin heavy chain 9)
- RFX3 (regulatory factor X3)
- RPL3 (ribosomal protein L3)
- CCNYL1 (cyclin Y like 1)
- CNOT1 (CCR4-NOT transcription complex subunit 1)
- NOS1AP (nitric oxide synthase 1 adaptor protein)
- CRIM1 (cysteine rich transmembrane BMP regulator 1)
- ZFC3H1 (zinc finger C3H1-type containing)
- KMT2E (lysine methyltransferase 2E (inactive))
- ARHGAP26 (Rho GTPase activating protein 26)
- UGT1A6 (UDP glucuronosyltransferase family 1 member A6)
- CDC42BPA (CDC42 binding protein kinase alpha)
- VMP1 (vacuole membrane protein 1)
- PIK3R3 (phosphoinositide-3-kinase regulatory subunit 3)
- CDK19 (cyclin dependent kinase 19)
- COG6 (component of oligomeric golgi complex 6)
- DNAJB6 (DnaJ heat shock protein family (Hsp40) member B6)
- LPP (LIM domain containing preferred translocation partner in lipoma)
- PARD3B (par-3 family cell polarity regulator beta)
- PCBP2 (poly(rC) binding protein 2)
- PTPRG (protein tyrosine phosphatase receptor type G)
- NAB1 (NGFI-A binding protein 1)
- EIF4A2 (eukaryotic translation initiation factor 4A2)
- SEC24A (SEC24 homolog A, COPII component)
- ITPR2 (inositol 1,4,5-trisphosphate receptor type 2)
- CYSTM1 (cysteine rich transmembrane module containing 1)
- MLEC (malectin)
- CTBP2 (C-terminal binding protein 2)
- MYO5B (myosin VB)
- ECT2 (epithelial cell transforming 2)
- FBXO38 (F-box protein 38)
- LARGE1 (LARGE xylosyl- and glucuronyltransferase 1)
- VCL (vinculin)
- SFPQ (splicing factor proline and glutamine rich)
- PTEN (phosphatase and tensin homolog)
- AP1G1 (adaptor related protein complex 1 subunit gamma 1)
- MCL1 (MCL1 apoptosis regulator, BCL2 family member)
- ERRFI1 (ERBB receptor feedback inhibitor 1)
- MGAT5 (alpha-1,6-mannosylglycoprotein 6-beta-N-acetylglucosaminyltransferase)
- LRP6 (LDL receptor related protein 6)
- SORL1 (sortilin related receptor 1)
- MTHFD2 (methylenetetrahydrofolate dehydrogenase (NADP+ dependent) 2, methenyltetrahydrofolate cyclohydrolase)
- POTEF (POTE ankyrin domain family member F)
- RNF145 (ring finger protein 145)
- CAPRIN2 (caprin family member 2)
- LDHA (lactate dehydrogenase A)
- VEGFA (vascular endothelial growth factor A)

Decreased expression (100):
TPT1, RPLP1, CD55, RPS6, RPL34, PDE4D, RPS8, RPS6KA5, RPL35A, FRMD5, RPL37A, PARP14, HSP90AA1, ITGA2, RPLP0, RPL26, PTMA, IMMP2L, RPS24, RPS12, RPLP2, SERPINB5, CEACAM5, RPS27A, RPL31,
RPS25, PERP, NPSR1, SERPINB1, ACTG1, F3, RPL37, LRRFIP1, IL1RAPL1, XAF1, GMDS, RPS19, GPRC5A, RPS23, IFI6, HSPD1, AOPEP, HLA-B, RPL36A, CEACAM6, RPL4, RPS21, RPL38, SEMA4B, RPS29,
RPL36, LGR5, FHIT, RPL12, MCU, EIF5B, RPL28, RPL11, GAPDH, ANXA2, STAT1, SVIL, TMSB10, DSG2, RACK1, RREB1, PITPNC1, HSP90B1, BACE2, HPGD, RIGI, RPL27A, HSPA5, RPL30, DDX60L,
ERO1A, PDIA3, SP100, RPS16, RPS13, ESYT2, RPL9, FERMT1, UBE2E2, TAS2R14, GNAS, THSD4, PSD3, RPS11, RPL35, EZR, RPL19, S100A11, RPS27, LAMC2, RSAD2, RRBP1, PTPRR, EGFR, FGD6

Set: Salicylic acid_LoVo
Salicylic acid perturbation in LoVo cell line (Tahoe Therapeutics)
